Organism: Homo sapiens
Source: Enrichr library LINCS L1000 Chem Pert
Set type: genes differentially expressed after treatment with a drug or compound
Resource: https://clue.io/

Up-regulated or higher (17):
- DDIT4 (DNA damage inducible transcript 4)
- CTSB (cathepsin B)
- DEPP1 (DEPP autophagy regulator 1)
- TXNL4B (thioredoxin like 4B)
- SPINK2 (serine peptidase inhibitor Kazal type 2)
- PTGES (prostaglandin E synthase)
- TSC22D3 (TSC22 domain family member 3)
- STC2 (stanniocalcin 2)
- IGHM (immunoglobulin heavy constant mu)
- SMYD2 (SET and MYND domain containing 2)
- E2F2 (E2F transcription factor 2)
- DIO2 (iodothyronine deiodinase 2)
- ETV5 (ETS variant transcription factor 5)
- HPRT1 (hypoxanthine phosphoribosyltransferase 1)
- PLAGL1 (PLAG1 like zinc finger 1)
- ENC1 (ectodermal-neural cortex 1)
- STC1 (stanniocalcin 1)

Down-regulated or lower (37):
AQP3, CA1, CA2, CD24, CD9, CKB, COL1A1, COL1A2, COL3A1, COLEC12, DHRS2, ELANE, FCGBP, FGL2, G0S2, HBB, HBD, HLA-DPA1, ID1, ID2, IRS2, LYZ, MAL, MNDA, MPO,
MS4A6A, PERP, RARRES2, RGCC, S100A7, S100A9, SERPINB5, SNCA, SRGN, TCN1, TFF1, UBE3C

Gene list: LJP005 SKBR3 3H-CP466722-1.11
